Organism: Homo sapiens
Source: Enrichr library LINCS L1000 Chem Pert
Set type: genes differentially expressed after treatment with a drug or compound
Resource: https://clue.io/

Up-regulated or higher (44):
EHD2, ABI2, DDIT4, KIF17, ARID5B, USP14, ANKRD2, EPS15, LDLR, GPR161, JPT2, FMO5, EXT1, ZNF862, RENBP, OXCT1, ABCC5, AMDHD2, CASP6, APOE, NPRL3, TRAPPC6A, ITPR1, LGI1, ABL1,
ITGA2B, PIGF, IPO9, MARS1, CCND1, ERG28, PDLIM1, DAXX, SORBS3, ATP11B, FRZB, AAGAB, ARHGAP35, CCR1, GLI2, ICAM1, CLCNKB, FOXF1, DEXI

Down-regulated or lower (28):
ADM AHCYL2 AKT1 ANK2 ANXA2P1 APMAP ASAP3 CALU CD33 CDC14B CDKN2D CDT1 CTNNA1 DIP2A DLEC1 ELL FBP2 FERMT2 GFPT1 GPER1 GYG2 HNRNPL PLEKHH3 RBM6 SKIC2
SLC27A3 SMNDC1 SYNGR3

Set: CPC011 VCAP 6H-flubendazole-10.0
